IQ 1_HepG2/C3A
Homo sapiens, Harmonizome dataset Tahoe Therapeutics Tahoe 100M Perturbation Atlas

IQ 1 perturbation in HepG2/C3A cell line (Tahoe Therapeutics)

Set type: drug perturbation
Association: gene-drug perturbation associations by differential expression of gene following drug perturbation
Measurement: gene expression by RNA-seq

Increased expression (100):
SERPINA1, FN1, IGF2, IGFBP1, SERPINA3, TIMP1, SERPINE1, MT2A, AKAP12, SVIL, C3, SPTBN1, EEF2, GAPDH, DSPP, ITGA2, SLC38A2, SDC4, HIVEP2, AHSG, SAMD4A, VEGFA, FAT1, HSP90AB1, PEG3,
CCL20, DCBLD2, BCL2L1, APOA1, FBF1, CRIM1, ACTG1, APLP2, FAM107B, PLCB1, SPATS2L, ACSL5, MYH9, MBNL2, FOXP1, ENO1, FTH1, JAG1, KRT8, CALR, PDLIM5, TMSB10, ANKRD1, DDIT4, SMAD3,
ASAP2, ABTB2, RPL3, TNS1, TM4SF1, SRRM2, DUSP6, HSP90AA1, RPS17, IGF2BP2, FLNB, MACF1, DOCK4, RPL7A, NKD1, NFE2L1, CPE, TBC1D8, PPP1R15A, FOSB, SLC7A11, KRT18, FLNA, UBC, SLC16A3,
TOP1, RPL19, EXT1, LRRTM4, HSP90B1, TGFBR2, RPS8, ITGB5, B2M, MBNL1, NFE2L2, DSTN, ASPH, SLC2A3, PSME4, LMO7, ITPR3, PLEC, CCN2, SHB, CNKSR3, FTL, EIF3A, PABPC1, RPL4

Decreased expression (100):
FNDC3B, GPC6, GPC3, ACSL4, TPT1, LRMDA, SCD, CP, ZMYND8, RBM39, HSPA5, ERO1A, VPS54, ELL2, KDM3A, EHBP1, EML4, PLIN2, MSI2, SLC7A2, PATJ, ERRFI1, NPAS2, UBE2D2, CANX,
GCC2, BIRC6, MDM2, PDGFB, RPL34, ABCA1, ZNF644, ITGAV, APOA2, MBNL3, OSMR, ZBTB20, TUT4, BMPR2, PTCHD4, AUH, MALRD1, PLOD2, RPS24, SQSTM1, ZNF33A, BABAM2, CD2AP, NPR2, GNAS,
PLEKHA1, FOXK2, AK1, GOLGA4, SCN9A, VCL, MXI1, PTP4A1, NCOA7, ATP10A, RIGI, RHOB, RPLP1, NF1, ENKUR, MAP4, DHRSX, TRIM26, PIK3C2A, MTUS1, PERP, PAN3, PTPRM, ITGA1, TCF12,
NPEPPS, CDKAL1, EIF4G3, HS2ST1, RERE, ZHX2, KPNB1, ARL5A, LPGAT1, TAS2R14, EPC1, GTF2IRD1, ELF2, SEC31A, TMEM51, MX2, RPLP0, IRF2BP2, LCORL, SBF2, MAML2, SUPT3H, TPST1, CAMK2N1, TTC28
